Nafamostat (mesylate)_NCI-H2030
Homo sapiens, Harmonizome dataset Tahoe Therapeutics Tahoe 100M Perturbation Atlas

Nafamostat (mesylate) perturbation in NCI-H2030 cell line (Tahoe Therapeutics)

Set type: drug perturbation
Association: gene-drug perturbation associations by differential expression of gene following drug perturbation
Measurement: gene expression by RNA-seq

Increased expression (100):
- TXNRD1 (thioredoxin reductase 1)
- GRAMD1B (GRAM domain containing 1B)
- PM20D1 (peptidase M20 domain containing 1)
- RPL4 (ribosomal protein L4)
- PABPC1 (poly(A) binding protein cytoplasmic 1)
- WDR43 (WD repeat domain 43)
- RBM39 (RNA binding motif protein 39)
- NAMPT (nicotinamide phosphoribosyltransferase)
- AKAP12 (A-kinase anchoring protein 12)
- USP3 (ubiquitin specific peptidase 3)
- RTN4 (reticulon 4)
- NPM1 (nucleophosmin 1)
- ZFAND3 (zinc finger AN1-type containing 3)
- NUP58 (nucleoporin 58)
- CYP1B1 (cytochrome P450 family 1 subfamily B member 1)
- FGB (fibrinogen beta chain)
- PSMD14 (proteasome 26S subunit, non-ATPase 14)
- FAM168A (family with sequence similarity 168 member A)
- ZNF292 (zinc finger protein 292)
- RBM25 (RNA binding motif protein 25)
- RAD21 (RAD21 cohesin complex component)
- ANKRD28 (ankyrin repeat domain 28)
- DENND4A (DENN domain containing 4A)
- EIF3H (eukaryotic translation initiation factor 3 subunit H)
- RPS12 (ribosomal protein S12)
- TOP2A (DNA topoisomerase II alpha)
- CCNL1 (cyclin L1)
- NNMT (nicotinamide N-methyltransferase)
- PPP2R2A (protein phosphatase 2 regulatory subunit Balpha)
- CAMTA1 (calmodulin binding transcription activator 1)
- KHDC4 (KH domain containing 4, pre-mRNA splicing factor)
- CYRIB (CYFIP related Rac1 interactor B)
- MARCHF6 (membrane associated ring-CH-type finger 6)
- RHEB (Ras homolog, mTORC1 binding)
- MKI67 (marker of proliferation Ki-67)
- IST1 (IST1 factor associated with ESCRT-III)
- BCLAF1 (BCL2 associated transcription factor 1)
- YBX3 (Y-box binding protein 3)
- DGKD (diacylglycerol kinase delta)
- DHX15 (DEAH-box helicase 15)
- CTNNB1 (catenin beta 1)
- TPD52 (tumor protein D52)
- JAK1 (Janus kinase 1)
- MIS18BP1 (MIS18 binding protein 1)
- CRY1 (cryptochrome circadian regulator 1)
- FGA (fibrinogen alpha chain)
- ENAH (ENAH actin regulator)
- NOL10 (nucleolar protein 10)
- NTN4 (netrin 4)
- SLC38A2 (solute carrier family 38 member 2)
- NFE2L2 (NFE2 like bZIP transcription factor 2)
- ERRFI1 (ERBB receptor feedback inhibitor 1)
- WWOX (WW domain containing oxidoreductase)
- UBR5 (ubiquitin protein ligase E3 component n-recognin 5)
- HIF1A (hypoxia inducible factor 1 subunit alpha)
- CENPF (centromere protein F)
- WTAP (WT1 associated protein)
- MATR3 (matrin 3)
- CTDSPL2 (CTD small phosphatase like 2)
- EIF1 (eukaryotic translation initiation factor 1)
- WBP11 (WW domain binding protein 11)
- LUC7L3 (LUC7 like 3 pre-mRNA splicing factor)
- OLA1 (Obg like ATPase 1)
- KLF6 (KLF transcription factor 6)
- AGFG1 (ArfGAP with FG repeats 1)
- TMEM123 (transmembrane protein 123)
- TNPO1 (transportin 1)
- EIF4H (eukaryotic translation initiation factor 4H)
- FXR1 (FMR1 autosomal homolog 1)
- RBM33 (RNA binding motif protein 33)
- BTAF1 (B-TFIID TATA-box binding protein associated factor 1)
- NCEH1 (neutral cholesterol ester hydrolase 1)
- KNL1 (kinetochore scaffold 1)
- SEMA3C (semaphorin 3C)
- SLC7A11 (solute carrier family 7 member 11)
- PUM1 (pumilio RNA binding family member 1)
- RPS4Y1 (ribosomal protein S4 Y-linked 1)
- PAWR (pro-apoptotic WT1 regulator)
- MTMR3 (myotubularin related protein 3)
- ZNF207 (zinc finger protein 207)
- RPRD2 (regulation of nuclear pre-mRNA domain containing 2)
- NSUN6 (NOP2/Sun RNA methyltransferase 6)
- FAM168B (family with sequence similarity 168 member B)
- CHN1 (chimerin 1)
- BIRC2 (baculoviral IAP repeat containing 2)
- FGG (fibrinogen gamma chain)
- GCNT2 (glucosaminyl (N-acetyl) transferase 2 (I blood group))
- IGF1R (insulin like growth factor 1 receptor)
- TFG (trafficking from ER to golgi regulator)
- OSBPL9 (oxysterol binding protein like 9)
- RPL17-C18orf32 (RPL17-C18orf32 readthrough)
- CSPP1 (centrosome and spindle pole associated protein 1)
- PFDN2 (prefoldin subunit 2)
- RFWD3 (ring finger and WD repeat domain 3)
- SPAG9 (sperm associated antigen 9)
- PPP2R5E (protein phosphatase 2 regulatory subunit B'epsilon)
- TUBB (tubulin beta class I)
- XPO1 (exportin 1)
- PRPF39 (pre-mRNA processing factor 39)
- PLEKHB2 (pleckstrin homology domain containing B2)

Decreased expression (100):
- ROBO2 (roundabout guidance receptor 2)
- GAPDH (glyceraldehyde-3-phosphate dehydrogenase)
- DOCK4 (dedicator of cytokinesis 4)
- THSD4 (thrombospondin type 1 domain containing 4)
- IGFBP3 (insulin like growth factor binding protein 3)
- PITPNC1 (phosphatidylinositol transfer protein cytoplasmic 1)
- SAMD4A (sterile alpha motif domain containing 4A)
- ERO1A (endoplasmic reticulum oxidoreductase 1 alpha)
- CMIP (c-Maf inducing protein)
- TMSB10 (thymosin beta 10)
- FNDC3B (fibronectin type III domain containing 3B)
- FLNB (filamin B)
- SMOC1 (SPARC related modular calcium binding 1)
- SHANK2 (SH3 and multiple ankyrin repeat domains 2)
- HSPA5 (heat shock protein family A (Hsp70) member 5)
- FMNL2 (formin like 2)
- ARHGAP26 (Rho GTPase activating protein 26)
- EGFR (epidermal growth factor receptor)
- FTL (ferritin light chain)
- PLOD2 (procollagen-lysine,2-oxoglutarate 5-dioxygenase 2)
- P4HB (prolyl 4-hydroxylase subunit beta)
- SVIL (supervillin)
- ACTG1 (actin gamma 1)
- KCNMA1 (potassium calcium-activated channel subfamily M alpha 1)
- DYNC1H1 (dynein cytoplasmic 1 heavy chain 1)
- LDHA (lactate dehydrogenase A)
- PYGL (glycogen phosphorylase L)
- HSP90B1 (heat shock protein 90 beta family member 1)
- GBE1 (1,4-alpha-glucan branching enzyme 1)
- GLIS3 (GLIS family zinc finger 3)
- STC1 (stanniocalcin 1)
- SIPA1L1 (signal induced proliferation associated 1 like 1)
- NHS (NHS actin remodeling regulator)
- GPRC5A (G protein-coupled receptor class C group 5 member A)
- AGAP1 (ArfGAP with GTPase domain, ankyrin repeat and PH domain 1)
- PKM (pyruvate kinase M1/2)
- NEGR1 (neuronal growth regulator 1)
- ATXN1 (ataxin 1)
- HSP90AA1 (heat shock protein 90 alpha family class A member 1)
- TRIO (trio Rho guanine nucleotide exchange factor)
- NDRG1 (N-myc downstream regulated 1)
- MAML3 (mastermind like transcriptional coactivator 3)
- LPP (LIM domain containing preferred translocation partner in lipoma)
- CXCL8 (C-X-C motif chemokine ligand 8)
- DOCK5 (dedicator of cytokinesis 5)
- HIVEP2 (HIVEP zinc finger 2)
- FTH1 (ferritin heavy chain 1)
- ZSWIM6 (zinc finger SWIM-type containing 6)
- AHNAK (AHNAK nucleoprotein)
- DST (dystonin)
- TPM1 (tropomyosin 1)
- PHLDB2 (pleckstrin homology like domain family B member 2)
- ARHGEF28 (Rho guanine nucleotide exchange factor 28)
- VPS13B (vacuolar protein sorting 13 homolog B)
- EHBP1 (EH domain binding protein 1)
- UTRN (utrophin)
- PDE4D (phosphodiesterase 4D)
- IGF2 (insulin like growth factor 2)
- MYO1E (myosin IE)
- ACTN1 (actinin alpha 1)
- ASAP1 (ArfGAP with SH3 domain, ankyrin repeat and PH domain 1)
- ASPH (aspartate beta-hydroxylase)
- EXT1 (exostosin glycosyltransferase 1)
- POTEF (POTE ankyrin domain family member F)
- UBASH3B (ubiquitin associated and SH3 domain containing B)
- PTPRJ (protein tyrosine phosphatase receptor type J)
- BASP1 (brain abundant membrane attached signal protein 1)
- IER3 (immediate early response 3)
- IMMP2L (inner mitochondrial membrane peptidase subunit 2)
- PTPRM (protein tyrosine phosphatase receptor type M)
- HERC4 (HECT and RLD domain containing E3 ubiquitin protein ligase 4)
- TANC2 (tetratricopeptide repeat, ankyrin repeat and coiled-coil containing 2)
- MORF4L2 (mortality factor 4 like 2)
- EPAS1 (endothelial PAS domain protein 1)
- NEBL (nebulette)
- MCL1 (MCL1 apoptosis regulator, BCL2 family member)
- PARD3 (par-3 family cell polarity regulator)
- GSK3B (glycogen synthase kinase 3 beta)
- S100A6 (S100 calcium binding protein A6)
- CTBP2 (C-terminal binding protein 2)
- CUX1 (cut like homeobox 1)
- ITGA2 (integrin subunit alpha 2)
- SLC35F3 (solute carrier family 35 member F3)
- NUMB (NUMB endocytic adaptor protein)
- SPDYA (speedy/RINGO cell cycle regulator family member A)
- ZBTB20 (zinc finger and BTB domain containing 20)
- MACF1 (microtubule actin crosslinking factor 1)
- MAP7 (microtubule associated protein 7)
- ANXA2 (annexin A2)
- ATG7 (autophagy related 7)
- VIM (vimentin)
- ELL2 (elongation factor for RNA polymerase II 2)
- SOD2 (superoxide dismutase 2)
- SERPINE2 (serpin family E member 2)
- DHRSX (dehydrogenase/reductase X-linked)
- CFDP1 (chromatin remodeling protein CFDP1)
- RERE (arginine-glutamic acid dipeptide repeats)
- APP (amyloid beta precursor protein)
- PRKCA (protein kinase C alpha)
- CDCP1 (CUB domain containing protein 1)
